LJP006 HA1E 24H-BMS-387032-0.37
Homo sapiens, Enrichr library LINCS L1000 Chem Pert

Set type: genes differentially expressed after treatment with a drug or compound
Resource: https://clue.io/

Up-regulated or higher (107):
- ACKR3 (atypical chemokine receptor 3)
- ADGRE5 (adhesion G protein-coupled receptor E5)
- ARHGAP45 (Rho GTPase activating protein 45)
- ARHGEF3 (Rho guanine nucleotide exchange factor 3)
- ARNT2 (aryl hydrocarbon receptor nuclear translocator 2)
- BCL6 (BCL6 transcription repressor)
- BIRC2 (baculoviral IAP repeat containing 2)
- BMP2 (bone morphogenetic protein 2)
- C1QB (complement C1q B chain)
- C3 (complement C3)
- CACNA1D (calcium voltage-gated channel subunit alpha1 D)
- CCL20 (C-C motif chemokine ligand 20)
- CCND2 (cyclin D2)
- CD163 (CD163 molecule)
- CD44 (CD44 molecule (IN blood group))
- CDCP1 (CUB domain containing protein 1)
- CHERP (calcium homeostasis endoplasmic reticulum protein)
- CHI3L1 (chitinase 3 like 1)
- CKLF (chemokine like factor)
- CPB1 (carboxypeptidase B1)
- CPE (carboxypeptidase E)
- CXADR (CXADR cell adhesion molecule)
- CXCL1 (C-X-C motif chemokine ligand 1)
- CXCL10 (C-X-C motif chemokine ligand 10)
- CXCL8 (C-X-C motif chemokine ligand 8)
- DACH1 (dachshund family transcription factor 1)
- DDX3Y (DEAD-box helicase 3 Y-linked)
- DNAJB1 (DnaJ heat shock protein family (Hsp40) member B1)
- DNAJC12 (DnaJ heat shock protein family (Hsp40) member C12)
- DUSP6 (dual specificity phosphatase 6)
- EIF1AY (eukaryotic translation initiation factor 1A Y-linked)
- EMP1 (epithelial membrane protein 1)
- ESR1 (estrogen receptor 1)
- FCGBP (Fc gamma binding protein)
- FOSL1 (FOS like 1, AP-1 transcription factor subunit)
- GRIA2 (glutamate ionotropic receptor AMPA type subunit 2)
- H1-2 (H1.2 linker histone, cluster member)
- H2AC6 (H2A clustered histone 6)
- H2BC12 (H2B clustered histone 12)
- H2BC12L (H2B clustered histone 12 like)
- H2BC5 (H2B clustered histone 5)
- H2BC6 (H2B clustered histone 6)
- H2BC7 (H2B clustered histone 7)
- H2BC9 (H2B clustered histone 9)
- HDAC9 (histone deacetylase 9)
- HEBP1 (heme binding protein 1)
- HMOX1 (heme oxygenase 1)
- HSPA1A (heat shock protein family A (Hsp70) member 1A)
- HSPA6 (heat shock protein family A (Hsp70) member 6)
- HSPH1 (heat shock protein family H (Hsp110) member 1)
- IER5 (immediate early response 5)
- IRF8 (interferon regulatory factor 8)
- KDM5D (lysine demethylase 5D)
- KRT19 (keratin 19)
- LAMA3 (laminin subunit alpha 3)
- MAFF (MAF bZIP transcription factor F)
- MAMLD1 (mastermind like domain containing 1)
- MCTP1 (multiple C2 and transmembrane domain containing 1)
- MMP10 (matrix metallopeptidase 10)
- MXRA5 (matrix remodeling associated 5)
- NELL2 (neural EGFL like 2)
- NR4A2 (nuclear receptor subfamily 4 group A member 2)
- NRCAM (neuronal cell adhesion molecule)
- NT5E (5'-nucleotidase ecto)
- OLFM1 (olfactomedin 1)
- ORC1 (origin recognition complex subunit 1)
- OSBPL10 (oxysterol binding protein like 10)
- PARP8 (poly(ADP-ribose) polymerase family member 8)
- PCSK1 (proprotein convertase subtilisin/kexin type 1)
- PDK4 (pyruvate dehydrogenase kinase 4)
- PHLDA2 (pleckstrin homology like domain family A member 2)
- PLA2G4A (phospholipase A2 group IVA)
- PLAC8 (placenta associated 8)
- PLEKHB2 (pleckstrin homology domain containing B2)
- PMP22 (peripheral myelin protein 22)
- POLR1C (RNA polymerase I and III subunit C)
- PON2 (paraoxonase 2)
- PRKACB (protein kinase cAMP-activated catalytic subunit beta)
- PRKAR2B (protein kinase cAMP-dependent type II regulatory subunit beta)
- PTGER4 (prostaglandin E receptor 4)
- PTPRN2 (protein tyrosine phosphatase receptor type N2)
- RAE1 (ribonucleic acid export 1)
- REG1A (regenerating family member 1 alpha)
- RGCC (regulator of cell cycle)
- RNF128 (ring finger protein 128)
- RNF138 (ring finger protein 138)
- RNMT (RNA guanine-7 methyltransferase)
- RSL1D1 (ribosomal L1 domain containing 1)
- SAT1 (spermidine/spermine N1-acetyltransferase 1)
- SATB1 (SATB homeobox 1)
- SCG5 (secretogranin V)
- SELENOP (selenoprotein P)
- SNX10 (sorting nexin 10)
- SOD2 (superoxide dismutase 2)
- SOX9 (SRY-box transcription factor 9)
- SPON1 (spondin 1)
- SRGN (serglycin)
- SYBU (syntabulin)
- TFPI2 (tissue factor pathway inhibitor 2)
- TIPARP (TCDD inducible poly(ADP-ribose) polymerase)
- TM4SF1 (transmembrane 4 L six family member 1)
- TMEM158 (transmembrane protein 158)
- TRIB2 (tribbles pseudokinase 2)
- TRIM14 (tripartite motif containing 14)
- TSPAN12 (tetraspanin 12)
- ZCCHC2 (zinc finger CCHC-type containing 2)
- ZNF274 (zinc finger protein 274)

Down-regulated or lower (99):
CFLAR, CD24, STMN1, PHGDH, COL1A1, ID4, IGLJ3, ACSL3, EIF1AX, RDX, UCHL1, TLE4, XBP1, ACTB, TNFRSF17, KRT14, SLC16A7, IGHD, INSIG1, RCAN1, DACT1, MYH10, VCAN, DDIT4, PYCR1,
SCGB2A2, INHBA, CILP, SLC26A2, CD58, MZB1, HPGD, FDFT1, FZD7, SLC16A1, SLC7A5, EFS, HMGCR, EFHD1, CPA3, DNM1L, PLS3, CKAP4, THBS2, RPL37A, AARS1, POLD4, SQLE, DHCR7, AMIGO2,
EGF, FGFR2, DCN, CXCL12, DEPTOR, RHCG, APOD, TNS1, ME1, XIST, ADAM10, PLAGL1, FKBP11, EDN1, SLC38A1, NIBAN1, SFRP1, COL5A1, ELF5, MYBPC1, ACTG2, IGFBP5, DST, CALML3, COL5A2,
WNT5A, CNN1, KRT5, CREB3L1, ST3GAL5, LMCD1, MAGED1, TIA1, TPM2, HACD1, IGKV1-5, IGHM, PPP1CA, GSTP1, IDH2, TP63, RHOQ, ENPP2, IARS1, TRAK2, TPM1, GSTA1, ALDH2, HDDC2
